Set: ERG
Species: Homo sapiens
Database: Harmonizome dataset CM4AI KOLF21J CRISPRi Gene Perturbation Atlas
Description: v-ets avian erythroblastosis virus E26 oncogene homolog. This gene encodes a member of the erythroblast transformation-specific (ETS) family of transcriptions factors. All members of this family are key regulators of embryonic development, cell proliferation, differentiation, angiogenesis, inflammation, and apoptosis. The protein encoded by this gene is mainly expressed in the nucleus. It contains an ETS DNA-binding domain and a PNT (pointed) domain which is implicated in the self-association of chimeric oncoproteins. This protein is required for platelet adhesion to the subendothelium, inducing vascular cell remodeling. It also regulates hematopoesis, and the differentiation and maturation of megakaryocytic cells. This gene is involved in chromosomal translocations, resulting in different fusion gene products, such as TMPSSR2-ERG and NDRG1-ERG in prostate cancer, EWS-ERG in Ewing's sarcoma and FUS-ERG in acute myeloid leukemia. More than two dozens of transcript variants generated from combinatorial usage of three alternative promoters and multiple alternative splicing events have been reported, but the full-length nature of many of these variants has not been determined. [provided by RefSeq, Apr 2014] (NCBI Entrez Gene Database, 2078)
Set type: gene perturbation
Association: gene-gene perturbation associations by differential expression of gene A following perturbation of gene B
Measurement: gene expression by RNA-seq

Increased expression (219):
ACR DNASE1L2 CELA3B PNMA5 GRXCR2 LEPR LRRC14B CYP4A11 SLC25A47 GJB5 OR52A5 HEATR9 SLC46A3 TAS2R3 TMPRSS11A ZACN MYO7B VTN CHRND MS4A4A SIGLECL1 KNG1 FOXR1 KCNJ1 MBD3L3
GNG13 S100A1 NPIPA8 GNRH2 TREML1 OR2G6 IL2RG AVP CRYAA TMEM89 CX3CR1 ACVRL1 SLC22A13 FBLN7 UNC45B NCKAP1L BSX GUCY2D PCDH8 RAB2A PAEP RNF39 LOC124901449 SMIM41 GMCL2
ERVW-1 MCHR1 STMN4 TBC1D3L NEURL3 DOK7 OR52E6 LORICRIN ANKRD40CL CALHM5 CSNK2A2IP TEKTL1 DAAM2-AS1 ADAMTSL4-AS2 LOC124904411 SERTM2 GSTT4 H1-8 JAML DYNLRB2 GATA3 SLC22A8 SLAMF6 NHLRC4 DMBX1
OR2A12 TMCO2 CCIN NKX2-2 FOXD1 LIPF APOBEC4 SLC9A4 SPDYC SDR16C5 SYT15 ZG16B LTB LGSN LRRC71 FAM131C BLNK VCX3A ELAVL4 HTR2A CLDN34 CST7 OTC RNASE10 CPA3
CPA2 NPBWR1 APOC2 APOC4 RGSL1 KCNF1 PHOSPHO1 CLEC7A APOD KCNK3 ZSCAN4 CLIC3 CNTF RGS11 KCNA6 CLEC4D PCDHGA2 MUCL1 CSF1R CYP2D6 CFAP126 LGALS16 MEIS1 GAS2L2 MGP
MB GOLGA8R PSG9 AGAP2 NUPR1 TEKT2 ANKRD20A1 KLK12 FBXO47 PTPN22 OCM ITGB2 SLC4A1 BCL2A1 CIDEA BTBD16 DMRTC1 IL10RA TMEM156 CEP170 ADRA1B KRTAP8-1 ANGPTL7 SLC35G5 RP1
NLRP5 NLRP4 CACNG3 GPD1 NPC1L1 GALP CD22 NPR3 CHAD TMEM86A PRR15L LRRC74A TMIGD3 FUT5 GH2 PRSS55 HSF4 ZMYND10 SPMIP3 AANAT ARHGEF37 APPBP2 PIKFYVE C16orf54 FAH
GTPBP2 ZNF32 STYX CYB561A3 ZFHX3 ICE1 CCZ1B UPK3B KIF27 ZFP62 SPMIP8 IL17REL EIF3CL RBM4B PCP4 SYN1 STK35 RBKS PAQR8 CNDP2 SDHAF4 NRBP1 GLOD4 MAPK3 ZC3H11C
GRIN1 NHLH1 NUP35 ZCCHC3 SEC14L1 ARMC7 ARLN PLXNC1 FAM133A RAB1B MAIP1 HIPK2 DENR SAXO6 RAD54L2 SUPV3L1 YDJC ZNF260 MYOF

Decreased expression (105):
GARIN1A, SP7, C2orf80, LRRC73, ITIH6, TPRX1, IL17B, GGN, LTB4R, IFITM10, LY6G5C, MYO16, NAT16, SFN, SHCBP1L, TBX15, SPINK1, MLN, RSPH4A, XKR3, MYH13, C10orf67, CCR6, PTPRQ, OASL,
IZUMO4, GJA9, NPAP1, WDR87, TRO, VTCN1, FCN1, ARHGAP20, PIK3IP1, ANKS4B, SLC11A1, CMTM2, TAF7L, CYS1, TMEM132D, DUSP15, DTD2, LIPA, SYNPO2, MPND, SPATA2, DDAH2, PIP4P1, THRAP3, DCUN1D3,
THAP1, MYCBPAP, CEP19, NOB1, CHD4, SMTNL1, PCDHA13, MXI1, EMILIN1, OARD1, CRYBG1, PPM1M, USP6, UBE2D2, KLHDC2, MAP7D2, TSPAN14, KHK, EFTUD2, FYN, PPME1, TGOLN2, LRRC32, SP140, PCP4L1,
GAB3, ALPK2, LEFTY2, GNG3, CTXN1, IDH3G, MST1, DUSP11, RBCK1, IKZF4, ZC3H18, YTHDC1, SLC2A13, KY, ATP6AP1, SLC25A28, CPT1B, PRR5L, CIMAP2, ATG9B, DPYD, MBD1, TYSND1, MCAT, PCNX2,
TMEM139, ARL14EP, AP5B1, NOP2, SUPT4H1
